Set: Characterizing Tissue Copd Subjects GSE57148 2
Species: Homo sapiens
Database: Enrichr library RNAseq Automatic GEO Signatures Human
Study: GSE57148
Set type: genes differentially expressed between conditions of a GEO RNA-seq study

Up-regulated or higher (250):
AC005281.1, AC069063.2, AC144568.4, AC241377.1, AC241585.1, ACTG1P1, AKAP14, ALDH3A1, ALKBH7, ANKRD20A7P, ANKRD26P4, ARMH1, ASRGL1, BMS1P10, BP-2171C21.2, BPIFA1, BPIFB1, BRD10, BTG4, BTNL3, BX004987.1, C11orf16, C11orf71, C1orf141, C6orf118,
CACNA1A, CACNG6, CAPSL, CATIP, CC2D2B, CCDC175, CCDC190, CCDC33, CCDC78, CCL15, CCNO, CCT4P2, CD1A, CD207, CD244, CD300LG, CDHR4, CFAP100, CFAP141, CFAP144, CFAP161, CFAP210, CFAP276, CFAP47, CFAP52,
CFAP65, CFAP73, CHCHD2P11, CHIAP2, CIBAR2, CIMIP1, CIRSR, CLEC12B, CLEC1A, CLEC4M, CLTCL1, COLEC10, CR392000.1, CRISP3, CROCC2, CT45A7, CTSW, CWF19L2, CYP1A1, CYP2G1P, DCDC1, DENND2C, DISP1, DMAC1, DNAH12,
DNAH3, DNAI1, DNAI2, DOCK3, DRC1, DRC11, DRC7, DYDC1, DYNLT5, DYRK4, ECI2, ENTREP2, FAM133CP, FAM167B, FAM181A, FAM86B2, FBXO15, FOLR3, GCNT1P1, GDF5, GIPC1, GOLGA6L3P, GREB1L, GRID2, GS1-124K5.12,
GSTA2, GUCY2EP, H1-2, HAPLN1, HCG27, HLA-J, HOATZ, HTR3C, ICA1, KB-1027C11.4, KBTBD11-OT1, KHDRBS2, KRT26, KRT40, LDLRAD1, LIM2, LKAAEAR1, LRRC37A11P, LRRC46, LRRC71, LRRC74B, LRRIQ1, LTK, M1AP, MAP1LC3C,
MAT1A, MED28P8, MORN5, MPHOSPH8, MRPL53P1, MS4A8, MSMB, MTCL3, MUC5AC, MYOM2, NAALADL1, NBPF15, NBPF8, NEK3, NEURL3, NGDN, NKAPL, NLGN4X, NMUR1, NMUR2, NRDE2, NUAK2, NXF2B, ODAD1, OR2A20P,
OR7A5, OR7E126P, PDE4DIPP4, PDIA5, PELO, PEX39, PHB1P19, PKD1L1, PLEKHG4B, PLEKHG7, PMS2P6, PROM1, PRPSAP1, PSCA, PSMD13, PVALB, PZP, RAB5CP1, RAD9B, RAMP3, RASA4, RASA4B, RGPD5, RIPOR3, RIPPLY3,
ROPN1L, RP11-1035H13.3, RP11-10O17.1, RP11-124L9.2, RP11-124L9.6, RP11-1319K7.1, RP11-139K1.2, RP11-195E2.2, RP11-2H8.4, RP11-347C12.12, RP11-359M6.2, RP11-379F4.1, RP11-409C19.2, RP11-452D12.1, RP11-551L14.8, RP11-617J18.1, RP11-631M6.2, RP9, RP9P, RPL23AP32, RPL7P18, RPS15AP16, RPS15AP6, RSPH10B2, RSPH14,
RSPH9, RTF1, SAA2-SAA4, SEMA5B, SERPINB11, SGSM1, SLC22A10, SLC60A2, SLC6A1, SNTN, SNX18P12, SOST, SP6, SPATS1, SPEF1, SPMIP6, SRD5A2, STOML3, SYCP2L, SYS1-DBNDD2, TAGLN3, TBC1D8, TCP11X2, TEAD2, TEKT1,
TEKT4P2, TGM3, TIMMDC1, TMEM190, TMEM35A, TMEM38A, TNR, TRAJ31, TSPAN11, TSPAN19, TTLL1, U47924.6, UGT2A1, UNC5D, UPB1, VANGL2, VN1R2, VSIG8, VWA3B, WDR38, WFDC6, ZBBX, ZG16B, ZNF211, ZNF792

Down-regulated or lower (250):
SEC61G PPP2R5E FA2H SEM1 NYAP1 ARL4A ARF6 PTP4A2 DCAF12 HS6ST1 ALDH18A1 PTGER4 SKI RP11-274B21.4 PNPT1 TXNDC15 LPCAT2 RSL1D1 MAF NSMCE3 CARNMT1 MLXIP WDR12 PLGLB2 NDUFB3
PCBP1 RP11-603J24.9 BEGAIN SPATS2L MERTK BCCIP HSPE1 ZCCHC2 PIGN HAVCR2 TMEM14A CBX3 CCZ1 HEXIM1 MTHFD2 SOX9 ATP5F1E CREBBP CREB3L2 CNEP1R1 MON1B AARS2 GEM KDELR2 MBD2
RAP2B RAD23B XTBD1 SLC35F6 GABPB2 RBM47 CH507-42P11.8 SSR3 RPL37A EID2 COX16 GAPVD1 TENT5C ATL3 LATS1 KHDRBS1 PPP3R1 TRAV14DV4 RDH14 DEK ATPAF1 QSOX1 ZBTB18 GDAP1 HSPA5
GOT2 TOB2 ELOA GART TPSB2 MPZL1 CD44 RPS27 AP1S2 PYCR1 PTP4A1 TFAP2C SMPDL3A XBP1 FAM3C AP1AR COX17 TRAM1 TAGAP AMD1 UBE4B SFT2D2 NUDT11 OR7E7P TSPAN5
FITM1 RTN4RL2 METTL2B ISG20L2 RPL39 CICP27 RNF220 CLINT1 UBE3C ODC1 G3BP1 NOAZFP ADO CFI COX7A2 COMMD8 MRPL33 LRRC15 TRIM14 TMEM72 RPL34 TMEM170A SMIM26 CTD-2192J16.15 NPM1
RPL38 RP11-611O2.3 DLD ATP5MG CKS2 PIGX TTPAL DENR TP53 RRS1 COX7B S1PR3 SNX27 RBBP4 CMPK1 SEPTIN14 HMGN1 CREB3L1 PRDX1 TSLIG3A NSA2 RUFY1 RPL37 SLC7A8 ATP1B1
SNRPE C7 GSR PPIEL PREP LARP4 ZNG1B CEBPB ECM1 PSMA4 PAQR3 SLC9A1 SLC33A1 RAB2B RNF168 POM121B RAB10 TDG NIFK SNRPF GRAMD4 SLC41A2 CH507-9B2.9 AMHR2 MYO5A
ERH GOLGA3 FOXP3 KLKP1 STEAP2 SCP2 UBE2V1 COX7C PPP3CB ERAP1 RPL36A CPEB3 SGPP1 RP5-1028K7.3 GFPT1 BMP8A IRF2BP2 HNRNPAB DYNLL2 TAF13 NR4A1 CYCS CDK2AP1 HNRNPD RNF138
SOCS1 PI4K2B USP41P MEX3D GOLGA7B MT-ND4L AGPAT5 GPAT2 CYB5B RPL23AP42 ELOVL7 MAP2K1 RPL35 IPO7 PSMC1 AC006116.22 CA15P1 TRIM65 RAP1GAP COX6C MAGOH SLC38A10 TSNAX NAT10 ZNRF2
ELOVL4 CCND2 MAGEH1 ABCG2 DAZAP1 GNL3 NUDT19 SIGLEC1 SLC15A4 USP32P2 EIF2AK3 CBFB PRKAR1A RP11-58A11.2 STK17B TMEM50A HACD2 RNF10 CPPED1 GALNT10 NR4A2 RUNX1 LYSMD2 CAMK1D NIP7
